Organism: Homo sapiens
Source: Enrichr library LINCS L1000 Chem Pert
Set type: genes differentially expressed after treatment with a drug or compound
Resource: https://clue.io/

Up-regulated or higher (58):
ALOX5AP CD209 CTF1 GRID2 INF2 CCL25 JPT2 ANP32A MAIP1 RHOA DAPK1 ACSF2 PPARG POLE2 CDH3 EPOR THAP11 ASRGL1 ERLIN1 CYP2W1 ADCYAP1 C2CD5 HDAC6 ITGA8 FERRY3
KCNMA1 JUN AP1S1 RBM15B DBH C11ORF48 HLF ATP6V0E1 WIPI1 DCAF10 DRD2 ALMS1 CROCC CEP72 NTRK2 RRP8 ADCY2 BCR ARHGEF3 AMDHD2 TRIM13 HSD17B11 PYGL CBLL1 COL8A2
ATF4 APAF1 GYS1 CDHR1 CHRNA9 PHKB ANP32E SH3BP5

Down-regulated or lower (90):
- WASF3 (WASP family member 3)
- RPA1 (replication protein A1)
- ADRA1A (adrenoceptor alpha 1A)
- EML3 (EMAP like 3)
- BFSP1 (beaded filament structural protein 1)
- IL16 (interleukin 16)
- NPEPL1 (aminopeptidase like 1)
- CDC16 (cell division cycle 16)
- GTF2E2 (general transcription factor IIE subunit 2)
- TRAM2 (translocation associated membrane protein 2)
- HOXC4 (homeobox C4)
- ATP8B4 (ATPase phospholipid transporting 8B4 (putative))
- CES3 (carboxylesterase 3)
- RPL39L (ribosomal protein L39 like)
- ZYX (zyxin)
- CDKL3 (cyclin dependent kinase like 3)
- GUCY1A2 (guanylate cyclase 1 soluble subunit alpha 2)
- SATB1 (SATB homeobox 1)
- GABRG2 (gamma-aminobutyric acid type A receptor subunit gamma2)
- ITIH4 (inter-alpha-trypsin inhibitor heavy chain 4)
- AKT1 (AKT serine/threonine kinase 1)
- ARRB2 (arrestin beta 2)
- ALAD (aminolevulinate dehydratase)
- LDAH (lipid droplet associated hydrolase)
- DNAJC1 (DnaJ heat shock protein family (Hsp40) member C1)
- GPX7 (glutathione peroxidase 7)
- DKC1 (dyskerin pseudouridine synthase 1)
- PAFAH1B1 (platelet activating factor acetylhydrolase 1b regulatory subunit 1)
- CNIH1 (cornichon family member 1)
- ZSCAN16 (zinc finger and SCAN domain containing 16)
- AMD1 (adenosylmethionine decarboxylase 1)
- CHRNA4 (cholinergic receptor nicotinic alpha 4 subunit)
- H2AC4 (H2A clustered histone 4)
- APRT (adenine phosphoribosyltransferase)
- ALDOA (aldolase, fructose-bisphosphate A)
- REEP4 (receptor accessory protein 4)
- ALOX12B (arachidonate 12-lipoxygenase, 12R type)
- ALDH6A1 (aldehyde dehydrogenase 6 family member A1)
- AMOT (angiomotin)
- CRK (CRK proto-oncogene, adaptor protein)
- FXYD3 (FXYD domain containing ion transport regulator 3)
- ADGRA2 (adhesion G protein-coupled receptor A2)
- CENPC (centromere protein C)
- CDKN2D (cyclin dependent kinase inhibitor 2D)
- CREBBP (CREB binding lysine acetyltransferase)
- PTPRC (protein tyrosine phosphatase receptor type C)
- ZSCAN12 (zinc finger and SCAN domain containing 12)
- PCMT1 (protein-L-isoaspartate (D-aspartate) O-methyltransferase)
- AURKA (aurora kinase A)
- DDOST (dolichyl-diphosphooligosaccharide--protein glycosyltransferase non-catalytic subunit)
- CALR (calreticulin)
- ANO10 (anoctamin 10)
- KIFBP (kinesin family binding protein)
- ATP6V1D (ATPase H+ transporting V1 subunit D)
- BCL6 (BCL6 transcription repressor)
- FGFR3 (fibroblast growth factor receptor 3)
- FOLH1 (folate hydrolase 1)
- AHCYL2 (adenosylhomocysteinase like 2)
- BBS4 (Bardet-Biedl syndrome 4)
- OR7C1 (olfactory receptor family 7 subfamily C member 1)
- CRISP3 (cysteine rich secretory protein 3)
- BACH1 (BTB domain and CNC homolog 1)
- CNOT4 (CCR4-NOT transcription complex subunit 4)
- BTBD7 (BTB domain containing 7)
- CRYBB1 (crystallin beta B1)
- IKBKE (inhibitor of nuclear factor kappa B kinase subunit epsilon)
- DYNC1H1 (dynein cytoplasmic 1 heavy chain 1)
- CETP (cholesteryl ester transfer protein)
- ANXA5 (annexin A5)
- ABHD5 (abhydrolase domain containing 5, lysophosphatidic acid acyltransferase)
- POP4 (POP4 ribonuclease P/MRP subunit)
- COLGALT2 (collagen beta(1-O)galactosyltransferase 2)
- COX5B (cytochrome c oxidase subunit 5B)
- CYP2C9 (cytochrome P450 family 2 subfamily C member 9)
- TGFBR2 (transforming growth factor beta receptor 2)
- ZC2HC1C (zinc finger C2HC-type containing 1C)
- MBTPS1 (membrane bound transcription factor peptidase, site 1)
- CADM4 (cell adhesion molecule 4)
- BZW1 (basic leucine zipper and W2 domains 1)
- DUSP7 (dual specificity phosphatase 7)
- RREB1 (ras responsive element binding protein 1)
- IQGAP1 (IQ motif containing GTPase activating protein 1)
- AGGF1 (angiogenic factor with G-patch and FHA domains 1)
- EED (embryonic ectoderm development)
- H2AC6 (H2A clustered histone 6)
- IGHM (immunoglobulin heavy constant mu)
- ADGRE3 (adhesion G protein-coupled receptor E3)
- ARL1 (ARF like GTPase 1)
- DCAKD (dephospho-CoA kinase domain containing)
- GATA1 (GATA binding protein 1)

Gene list: CPC006 HCC515 24H-at-mlpcn csc-006-10.0
